Organism: Homo sapiens
Source: BioGRID ORCS
Library: Modified Calabrese Library (414 interferon-stimulated genes) (Danziger, 2021) (CRISPRa, activation, dCas9-SunTag-P2A-HygR)
Format: Pool, positive and negative selection
Genes scored: 414
Analysis: MAGeCK-MLE
Study: Danziger O (2022), PMID 35421191

Hits (26):
- VEGFC (vascular endothelial growth factor C): Beta Score -1
- GBP3 (guanylate binding protein 3): Beta Score -0.615
- GCA (grancalcin): Beta Score 0.191
- TLR7 (toll like receptor 7): Beta Score 0.198
- GBP1 (guanylate binding protein 1): Beta Score 0.212
- CLEC4D (C-type lectin domain family 4 member D): Beta Score 0.218
- ERLIN1 (ER lipid raft associated 1): Beta Score 0.221
- IFITM1 (interferon induced transmembrane protein 1): Beta Score 0.222
- PLIN2 (perilipin 2): Beta Score 0.231
- IFIT2 (interferon induced protein with tetratricopeptide repeats 2): Beta Score 0.233
- NCOA7 (nuclear receptor coactivator 7): Beta Score 0.235
- WHAMM (WASP homolog associated with actin, golgi membranes and microtubules): Beta Score 0.238
- ADPRS (ADP-ribosylserine hydrolase): Beta Score 0.238
- CHMP5 (charged multivesicular body protein 5): Beta Score 0.241
- TRIM21 (tripartite motif containing 21): Beta Score 0.259
- JAK2 (Janus kinase 2): Beta Score 0.26
- PIM3 (Pim-3 proto-oncogene, serine/threonine kinase): Beta Score 0.264
- TRIM25 (tripartite motif containing 25): Beta Score 0.264
- UNC93B1 (unc-93B1 regulator of TLR signaling): Beta Score 0.312
- SAMD9 (sterile alpha motif domain containing 9): Beta Score 0.318
- MCL1 (MCL1 apoptosis regulator, BCL2 family member): Beta Score 0.319
- SLC15A3 (solute carrier family 15 member 3): Beta Score 0.329
- B4GALT5 (beta-1,4-galactosyltransferase 5): Beta Score 0.335
- CTSS (cathepsin S): Beta Score 0.336
- SERPINE1 (serpin family E member 1): Beta Score 0.436
- OAS1 (2'-5'-oligoadenylate synthetase 1): Beta Score 0.457

Screen: Increased/decreased resistance to virus in A549-deltaSTAT1-SunTag, Virus: SARS-CoV-2 (isolate USA-WA1/2020) 3.0 MOI
A doxycline-inducible CRISPRa activation screen focused on 414 interferon-stimulated genes was performed to identify antiviral and proviral genes in  STAT1 knockout A549-deltaSTAT1-SunTag lung cancer cells. The A549-deltaSTAT1-SunTag cell line has STAT1 knocked out and therefore has a defective interferon (IFN) response. A negative beta score indicates a proviral gene and a positive beta score indicates an antiviral gene.
Cells: A549-deltaSTAT1-SunTag (Lung Cancer Cell Line)
Setup: Virus Exposure, 72 Hours, Virus: SARS-CoV-2 (isolate USA-WA1/2020) 3.0 MOI
Phenotype: response to virus
